Set: LJP006 HEPG2 24H-WZ-4-145-1.11
Species: Homo sapiens
Database: Enrichr library LINCS L1000 Chem Pert
Set type: genes differentially expressed after treatment with a drug or compound
Resource: https://clue.io/

Up-regulated or higher (47):
- ALDOC (aldolase, fructose-bisphosphate C)
- CCN1 (cellular communication network factor 1)
- CCN2 (cellular communication network factor 2)
- CD55 (CD55 molecule (Cromer blood group))
- COL11A1 (collagen type XI alpha 1 chain)
- COX7A1 (cytochrome c oxidase subunit 7A1)
- CTSL (cathepsin L)
- ENO2 (enolase 2)
- EZR (ezrin)
- FOLH1 (folate hydrolase 1)
- GPR137B (G protein-coupled receptor 137B)
- GREM1 (gremlin 1, DAN family BMP antagonist)
- HSPA2 (heat shock protein family A (Hsp70) member 2)
- IGF2BP3 (insulin like growth factor 2 mRNA binding protein 3)
- IGFBP3 (insulin like growth factor binding protein 3)
- ISG15 (ISG15 ubiquitin like modifier)
- KCNN2 (potassium calcium-activated channel subfamily N member 2)
- MAGEA12 (MAGE family member A12)
- MAGEA3 (MAGE family member A3)
- MAGEA6 (MAGE family member A6)
- MME (membrane metalloendopeptidase)
- MT1E (metallothionein 1E)
- MT1F (metallothionein 1F)
- MT1G (metallothionein 1G)
- MT1H (metallothionein 1H)
- MT1HL1 (metallothionein 1H like 1)
- MT1X (metallothionein 1X)
- MT2A (metallothionein 2A)
- NR4A3 (nuclear receptor subfamily 4 group A member 3)
- NT5E (5'-nucleotidase ecto)
- NUPR1 (nuclear protein 1, transcriptional regulator)
- OPTN (optineurin)
- PFKL (phosphofructokinase, liver type)
- PIK3CD (phosphatidylinositol-4,5-bisphosphate 3-kinase catalytic subunit delta)
- RUNX3 (RUNX family transcription factor 3)
- S100A11 (S100 calcium binding protein A11)
- SAT1 (spermidine/spermine N1-acetyltransferase 1)
- SNX11 (sorting nexin 11)
- SQSTM1 (sequestosome 1)
- TGFBR3 (transforming growth factor beta receptor 3)
- TMPRSS3 (transmembrane serine protease 3)
- TPP1 (tripeptidyl peptidase 1)
- TXNIP (thioredoxin interacting protein)
- VAT1 (vesicle amine transport 1)
- VDAC1 (voltage dependent anion channel 1)
- WIPI1 (WD repeat domain, phosphoinositide interacting 1)
- ZNF91 (zinc finger protein 91)

Down-regulated or lower (87):
SOX11, LYPD1, HLA-DQB1, UCHL1, TACC3, EZH2, CEP55, KIF11, GAL, ADGRG2, SMAD1, SMC4, ID4, KIF20A, BIRC5, TNIK, HP, FOXM1, TCF4, CKS2, PDIA4, COL3A1, MEF2C, UBE2C, AURKA,
RTN1, CLU, MCM4, CPA3, GRWD1, TPX2, IMPA2, AURKB, MAD2L1, C1S, GINS1, FCER1A, SEL1L3, HMGB2, C1R, MGP, ABAT, FRZB, TOP1, FABP5, YKT6, CA2, EFEMP1, ALOX5, NPY1R,
CENPA, COL1A2, HMGB3, PTMA, TM4SF1, TSPAN12, ABCC5, CDK1, CIT, CDKN3, LMNB1, PLK2, UBE2S, CCNB2, CHI3L1, ASPM, CDC25B, ID1, TYMS, NT5DC2, CHEK2, UGDH, TOP2A, VCAN, TFPI2,
P3H2, PXMP2, MALL, CCNA2, NFIB, CDH2, LOC100505650, SLPI, CD200, CXCL13, ADAM28, PSRC1
